Gene set: 32D Cxcr2 Pegfp-N1-Cxcr2 Pegfp-N1 GSE125347 1
Species: Mus musculus
Database: Enrichr library RNAseq Automatic GEO Signatures Mouse
Study: GSE125347
Set type: genes differentially expressed between conditions of a GEO RNA-seq study

Up-regulated or higher (250):
Adcy5, Efr3b, Gm3488, Utp14b, Themis, Tmem126b, RP23-355I5.3, Pcdhb19, Nlrp1a, Gm16503, Gm4925, Fn1, Gm14322, Tnfsfm13, Lix1, Trub2, Rflnb, Gm10548, Gm9800, Mylk4, Glrx5, Elf5, Klf5, Msx3, Sema6d,
Apoa2, Vmn2r10, Acmsd, GM17374, Pde5a, Defb42, Zfp329, Ms4a1, Gm3055, Tet1, Ubn2, Lin7b, Pde6b, Gm2026, BC005561, Pofut4, Zfp1003, Ttbk1, Gm12647, Clrn1, Gm12895, Ahnak, Nupr2, Ppara, Pcolce2,
Gm44578, Wasl, Gm10277, GM21897, Gm21811, Gm17205, Fam89a, Zfp871, Cckar, Ppargc1b, Lnpep, Gm18180, Unc13b, Pet117, Rgs11, Efemp2, Fbxl13, Gm5493, Zfp422-ps, Shc2, Ak9, Ankrd37, GM17402, Tmem245, Hes7,
Gm6871, Aqp3, Pdcd5-ps, Atp10b, Gm17833, Klhdc7a, Rtbdn, Pcsk2, GM15662, Dpp6, Ctsk, Lef1, Usp17le, Spock2, Pcdhga2, Cd34, Cyren, 7530416G11Rik, Gnat1, Zbed6, Gm19203, Cpxm1, Psg29, Gm44248, Crx,
Il6st, Smagp, Rgs9, Tnni3, Fat1, Cxcl5, Tbx18, Angptl3, Zfp941, Gm12896, Mroh8, Lmbr1, Sptb, Kcnh4, Gm5148, Naalad2, Mlip, Skint7, Lamc2, Gm14393, Prg4, Gm8494, Maf, RP23-402O17.1, Capn3,
Gm14308, Disc1, Adra2a, Pip5kl1, Ccdc87, 1600029O15Rik, Galnt2, Dok6, Scx, Cebpb, Rnf152, Zfp369, Ankef1, Gm14682, Gm10563, Gm11960, Adgb, Bicd1, Map6, Pde6a, Map3k15, Ccdc57, Gm17084, Tro, Naip6,
Gm14416, Vcan, Cubn, Anxa11, Fry, Gabre, Kcnk4, Lrrc17, Yap1, Inka2, Stx1b, Gsap, Taf10, TCTE3, GM20726, Lingo2, Paqr4, Gm18537, Gm14326, Kcnk6, Lypd1, Ajuba, Gucy2c, Themis2, Apbb1,
Gm11346, Grhl3, Xpo4, Rpl14-ps1, Zxdb, Gm14387, Znf41-ps, Adamts9, Actl10, Pilrb2, Cr2, Ccr5, Galnt17, Rsph9, Rab43, Gm29394, Chrnb4, Hr, Chi3l1, Mok, Aire, Fosb, Trim43c, Smad1, 1700028B04Rik,
Prrt2, Zkscan14, Gm14127, Adnp, Lpar3, Tmprss11d, Nr2c2, Zfp786, Tmbim7, Gm4787, Gm15304, Dusp18, Ca5b, Gm17509, Mfrp, Dynlt1a, Lars2, Lrrtm4, Kcnk12, GM10172, Zfp968-ps, Serpine1, 1700067K01Rik, Gm44958, Ptrhd1,
Ipcef1, Skap1, Eif1ad6, Ppef1, Pcdhga8, Sec61a2, Pappa2, Prickle1, Kcnma1, Sult1a1, Gm14914, Catsper3, Rgs7, Zcchc24, Zfp781a, Atp2b2, Gm2619, RP23-416P12.3, L3hypdh, Foxr1, Vmn1r-ps128, Rxra, Cd300e, Wdr35, Synb

Down-regulated or lower (250):
1110002E22Rik, 1700001K19Rik, 1700008O03Rik, 1700030K09Rik, 1810024B03Rik, 4921513I03Rik, 4931414P19Rik, 9130230L23Rik, Abat, Abca8b, Acat3, Acer2, Acot8, Acsm2, Adam28, Adamts4, Adgrv1, Afap1, Aldoc, Alms1-ps2, Angpt2, Anxa11, Arhgef12, Armc5, Art4,
Asmt, B3gnt4, Babam1, Bambi, BB287469, Bola3, C730034F03Rik, Camk2b, Camk2n2, Casp6, Cd160, Cd200l1, Cdk2ap1rt, Celf6, Cks1brt, Cnih2, Cntn3, Cox6a2, Cox7a1, Cplx2, Crlf2, Cuta, Cux2, Ahrr, Cyp2u1,
Ddi2, Dennd2c, Dhrs7b, Dll4, Dmp1, Dmrta2, Dnaaf9, Dnai1, Dnd1, Dnm3, Dock4, Dohh, Ece1, Eml1, Ermap, Eya2, Fbl-ps2, Fbxl15, Fbxo32, Fhl1, Flywch2, Fsd1l, Ftl1-ps1, Gcnt4, Gins2,
Gja8, Gm10288, Gm10330, GM10717, GM10718, GM10719, GM10720, GM10721, GM10800, GM10801, GM11168, Gm11962, Gm12696, Gm13036, Gm13835, Gm14122, Gm14434, Gm16042, Gm16073, Gm16209, Gm16523, Gm17771, Gm17815, Gm19085, GM20388,
Gm20518, Gm20519, GM21738, GM21833, Gm21981, Gm27029, Gm29216, Gm42857, Gm4764, Gm4791, Gm5884, Gm5900, Gm6061, Gm6136, Gm6158, Gm6741, Gm8203, Gm8935, Gm9775, Golm2, Gpr31b, Gpr85, H2bc9, H4c11, Haao,
Hagh, Hexim1, Hmces, Hmgb1-ps2, Hps4, Ifi208, Igfbp6, Inpp5f, Jazf1, Kcnh7, Kctd14, Kin, Lmbr1l, Lrrc32, Lrrc73, Lrtm2, Ltbp1, Ly6m, Mad2l2, Med29, Mettl25, Mpp4, Mpv17l2, Mrpl53, Mrps28,
Myrf, Nbea, Nckap5, Nrf1, Nhlrc4, Ninl, Nlrp9c, Nr1h5, Ntn4, Obox4-ps12, Or13p4, Or2t1, Or52a24, Or5m11d-ps1, P2ry6, Pcdhb17, Pcdhb22, Pde2a, Pgk1-rs7, Phf11d, Phldb1, Pigt, Pik3r2, Plcd4, Pld6,
Plxdc1, Pold1, Ppbp, Pramel40, Prcd, Pskh1, Psrc1, Ptcd1, Ptprd, Rab17, Ranbp3, Rbx1, Rce1, Rcn3, Rhbdl2, Rnf183, Rnf223, Rnf5, Rpgr, Rpl35rt, Rps18-ps3, Rps2-ps13, Rps6ka2, Saa3, Samd1,
Serpini1, Sirt4, Slc10a2, Slc13a4, Slc35e4, Slc35g2, Slc38a8, Slc46a3, Slc9b1, Snx17, Spa17, Spata9, Spsb2, Ssna1, Stard3, Stard3nl, Stk36, Stx19, Syt12, Syt17, Tbr1, Tbx20, Tcf7l2, Tesk1, Tfip11,
Tma7-ps, Tmem278, Tmem52b, Tmem81, Tpt1-ps3, Tsc22d3, Tst, Ttll9, Ubb-ps, Ube2n-ps1, Uchl4, Ufsp1, Upb1, Uqcr10, Vegfd, Vsx2, Zbed6, Zbtb8a, Zfp174, Zfp414, Zfp46, Zfp516, Zfp524, Zfp574, Zfp708
